Organism: Homo sapiens
Source: Harmonizome dataset CM4AI KOLF21J CRISPRi Gene Perturbation Atlas
Set type: gene perturbation
Association: gene-gene perturbation associations by differential expression of gene A following perturbation of gene B
Measurement: gene expression by RNA-seq

Increased expression (272):
NKX3-2, OSGIN1, ERN2, TNFSF15, OSR2, CCL5, AADACL3, CSTL1, PAX5, SYCP3, SLC16A8, ASB14, TUBB8, CNTNAP4, GLYAT, SOX18, PLCXD3, TBX22, KLHL35, LOX, CD5, HTR6, PARP3, ROBO4, SIGLECL1,
LRRTM1, CELF6, TNK1, RSPO1, SCNN1G, CC2D2A, COPZ2, LRRIQ4, NPIPA8, LRRC66, SLC37A2, PRDM12, PTGS1, MYO1G, GALR3, CPLX4, ZAP70, RSPH1, TTLL2, CD69, CELA1, GPR22, FLI1, MYOM2, SLC23A3,
SLC9C2, RFPL3, BIRC3, OR2AJ1, TMEM217, SHISA7, GLRA3, MOGAT3, TMC3, CFAP144, RIPOR1, ELFN2, ALDOB, ROPN1L, ST6GALNAC2, HBG2, UNC5CL, PLN, PLCZ1, TMPRSS4, IFIT1B, PAPOLB, NECTIN4, FAM240B, DEPP1,
TBC1D3I, LITAFD, AGA-DT, CSP2, LIPT2-AS1, NHERF4, INSYN1, PVALEF, IHO1, H4C13, DEFB131B, CFAP100, SAG, ACTL6B, DOK7, BBS12, HSPB6, BHLHA9, OR2A12, CLIP4, FAM78A, TNFRSF19, COXFA4L3, CCDC13, PCDHB12,
CAPN14, RAB44, RUNX3, C1QTNF7, RASAL3, PCP4L1, CMKLR1, SELL, SYT15, DLK2, DLK1, GDF9, GPR87, LRRC73, ABHD15, VCX3A, GJD2, RS1, GALNT15, ZMYND15, MAGEB17, CIDEA, SCUBE3, PAG1, EBF3,
CCDC159, NT5DC4, CCL24, SCGB1A1, TSPAN32, OR1B1, EPN3, TRPM8, NAT16, RHAG, AQP1, AGAP2, PIK3C2G, PEX11G, PTGDR, KCNK2, COL9A2, IL21R, BPIFB1, PCDHA11, SSC5D, KISS1, MS4A7, LAIR1, SLC6A12,
CLEC4E, LRRIQ3, LCN1, ZFP92, DNAJB13, PIK3IP1, CRYBA4, LYG2, C11orf96, TBX1, PTGIR, HSPA1L, DCLK2, HUS1B, GREM1, CD36, PITX2, AREG, RAB40A, ANKRD30B, ICAM1, NLRP3, GALNT5, OTP, EBI3,
CYP17A1, LANCL3, SRD5A2, WNT4, NMUR2, ZNF804A, SGCG, RNASEL, ADAM12, SMCO3, PFKFB1, STOML3, HLA-G, ANXA8, RIBC1, MMP12, ERAP2, ARGFX, CAPSL, LY6G6D, KCNK10, POU5F2, FOXP3, SHISA3, C17orf78,
SEL1L2, CLEC4A, SLC38A8, IQUB, IFT70A, PLAC1, USP39, EGFL8, MED23, CAMK2D, STK10, ZNF33A, TRA2A, TMEFF1, PPHLN1, ZFP36L2, TFB2M, ZNF880, KCNJ11, BMP2, AKIP1, SLC1A2, HEYL, PAQR9, DNAI2,
PHYHIPL, ABCG2, CES3, MTRF1L, CDH9, PPP1R3D, COPRS, PANX2, TICAM1, ARR3, SGMS2, ADRA2B, COX5A, SH3YL1, RBBP7, RPL21, FRMPD2, TIMP3, PLXNA4, PSMB9, ZFP3, TRIM5, COPS6, ZIM3, IL20RA,
CDH4, STUB1, TAC4, DYNC2I1, MAST2, ESYT2, SMARCA2, HSPD1, CDS2, MPP3, CHUK, ENTREP1, CHD2, FAHD2A, RAB22A, ITIH4, AQR, ZNF836, PCCA, CUTA, NAA16, RESF1

Decreased expression (118):
CACNB3, GRHL3, VARS2, ZNF319, CSTF1, NLRP10, CSPG4, HSF5, COL11A2, DCAF12L2, ZNF813, ICAM4, ATP2B3, KCNS1, IL12A, KCNMB1, ETV2, CEP19, TMEM184A, CD300A, TMEM80, HYAL3, PPP1R3A, CNTNAP5, BTLA,
ALOX15B, PABPC4L, INHBE, SLC17A7, PLAC8, MIP, SCIMP, RBM24, STING1, MINDY4B, CCDC73, SPMIP8, NOX3, KY, OTOP2, CAPN9, C2CD4D, SLC22A1, TMEM229B, TXLNB, DPF3, PATL2, AMACR, KCNK6, RELL2,
UBE2G1, SUPT5H, SEZ6, C7orf25, SERTAD1, ANKRD11, CNBD2, SCD5, STAT1, SSR4, HEBP2, ARPC4, DNALI1, KMT2D, FAM78B, EHD2, CYB561A3, TMEM54, TBL2, PDPR, GABARAPL1, SETD3, ADIPOR2, MVP, MAP2K5-DT,
CDC16, CTTNBP2, PTGES2, SMIM19, GFER, COQ6, MAP10, TGM2, MED15, PIK3R2, GLIPR1, C1orf53, FICD, SERP1, DAG1, JPT2, SIAE, ACCS, ABCA2, SRD5A3, BATF3, FZD8, CKMT1B, IP6K2, KCNC4,
FAM13A, ATG16L2, TM9SF3, EIF4EBP3, PIBF1, HEY2, CHD8, SMAD2, ERGIC3, MTNR1A, NONO, SV2A, EDF1, SOD3, TEX264, GPX4, MRPS12, TMEM161A

Gene list: ESCO2
establishment of sister chromatid cohesion N-acetyltransferase 2. This gene encodes a protein that may have acetyltransferase activity and may be required for the establishment of sister chromatid cohesion during the S phase of mitosis. Mutations in this gene have been associated with Roberts syndrome. [provided by RefSeq, Jul 2008] (NCBI Entrez Gene Database, 157570)
